TET1 (DataSet_03_355)
Homo sapiens, KnockTF

Method: differential expression after knockdown or knockout of a transcription factor or cofactor; direction is not given

Most changed genes, in the source's order (500):
HCG4, GOLGA8G, KCNJ18, GOLGA8F, ATP5MF-PTCD1, TMEM98, GTF2IP1, CLMN, TUBA3C, SAGE1, NCAM1, RNF144A, NLGN4X, NDN, PLBD1, SOHLH2, NDRG2, KCNMB1, LRRC3, DOK6, ZNF214, BEND7, NUP210, JPH4, ADGRV1,
TRHDE, ZIC1, RASGEF1B, SMO, COCH, H2BC26, KLHL13, KYNU, GIMAP5, LRCH2, GPRC5C, LRATD2, FAM174B, RARRES2, CARD11, DUSP9, ZIM2, MAGEA1, ADA2, TMT1B, CACNG7, LY6E, TCL1A, GKN2, ACKR4,
MYH13, LIMCH1, EFEMP1, KRTAP3-2, TSPEAR-AS1, LINGO1, TC2N, CATSPERT, ZNF471, H19, AVPR1A, ST8SIA2, ADGRF5, PF4, CCL2, SCN8A, TCL1B, ASPN, WWC1, FGF13, ST6GAL1, HGFAC, SERPINB2, SEMA6B, PAGE1,
CCDC141, MAGEA12, TPD52, C6orf58, FOLR3, NKAIN3, LOC442028, CES1, CSAG1, SALL1, LRRC61, TMPRSS11E, PCYT1B, ASB2, CNGB1, GALM, LOC116437, SVIP, MDFI, DHRS2, BEX4, OLAH, PCDHB17P, TCP10L, KRT42P,
CHRD, SFRP2, ZNF492, GPR141, JPH1, GLUL, LXN, KLK2, GABRA3, ANKRD34B, TMPRSS15, DGKG, SLC2A3, KIF21A, ARHGEF5, NPY2R, TSPOAP1, ADH1B, COXFA4L3, RFPL4B, UBD, CNTN6, CAPN3, HEPH, PPP1R16B,
FMR1NB, ARHGAP15, LYNX1, SPANXN3, MCTP2, ARRDC4, NLRP2, AWAT2, RNF43, MIR621, SPATA6, MIR3191, GBA3, FXYD6, ZBED10P, EHF, FAM149A, KCNH2, SPTBN2, TSPAN33, MYO18B, CYP4F11, P2RY1, CHST1, UGT2B15,
CLDN14, KIAA0040, SLCO1B1, PAGE2, ZNF215, ATP8B4, SEMA3E, CHODL, LINC02860, ZNF560, CPZ, EMID1, CYRIA, HLA-DPB1, TDRD9, SPANXD, DNAH8, ERP27, CTAG2, CCDC152, KIF1A, CASP12, KRTAP20-2, CACHD1, SNX31,
MAGEA6, BACH2, IL17RD, TESMIN, TAFA5, DNAAF11, LAMC3, MIR922, CCNB3, MTRNR2L1, CTSS, MAP2K6, MAP3K21, MYH2, NCALD, H2AC25, SACK1H, MYH14, SLC1A3, FAIM2, RFPL3S, NOS3, IL18, CSF2RB, LGALS9C,
PKNOX2, LRFN5, HES2, GBP7, PASD1, OAS1, LRRC4C, RFLNA, KCNK15, HOXC13, SEMA3G, AKR1D1, NOG, RAB39B, GJA9, LPL, LRFN1, SERPINB5, GZMM, ATCAY, C19orf18, CD33, GPR65, CACNA1B, PCDHB5,
NOX4, FMOD, SH2D2A, PKP2, DOK7, SLC30A3, B3GNT5, CCDC68, DPY19L2, LOC100128252, DRD2, ANKRD26P1, VSIG1, CDH18, FCER1G, ZNF781, SLCO1B3, TMEM130, TRIM58, NRXN1, NCF2, GPR78, MFAP5, MUSTN1, PTPRN2,
GARIN4, ELFN2, CACNA1H, TUB, ARHGAP28, LRRN2, CHD7, KISS1, COX7B2, CDYL2, FAM13C, CADM3, PCDHB4, FCGR2A, ZNF395, ARHGDIG, PLN, SCN1A, PODXL2, CACNG8, GNG7, COL4A4, ACVRL1, TSHZ2, CALB1,
TERT, EFNB3, TMEM266, HSPB8, LOC400655, GRIP1, IL18R1, BST2, PDC, PAK6-AS1, ACACB, PALMD, ABCB5, SCAMP5, ICAM4, WDR72, LTF, ADCY10, TRPM2, EFNA1, IL12B, CT83, MIR1287, COL11A1, PLXNA4,
RHOJ, SCIN, SLC35F2, SORL1, SYBU, CHL1, C11orf96, CDON, AEBP1, CHRDL1, SPINT2, PHF21B, ENPP4, SCN5A, SYT13, BCL2A1, PTGS2, ZNF135, ACTR3C, NELL2, MAGEH1, PTGES, SLC44A5, KCNS2, VWA3B,
EPGN, RSAD2, FAM78B, SMOC1, DPYS, SCN9A, LOC154761, CLCNKB, ASIP, P2RX1, CRLF1, SCARNA23, ASTL, STAT4, NR1I3, FLJ25758, USP51, MYH8, KCNMB2, TGIF2LX, H2BC1, SNORA13, ADAMTS9, ERICH5, LRP2,
ARL13A, RHBDL3, MXRA5, DAPK1, PDZD4, PCDHA10, GPR15, CNGA3, ASPHD1, MSI1, CES1P1, ZIK1, PTPRE, PSG2, ICAM2, PIK3C2G, PJVK, JAKMIP2, BRINP1, MYH4, LOC284344, DAPP1, LINC02901, ANO2, CALN1,
OR2W3, GIPR, ITGAD, GALR3, ADCYAP1R1, STPG4, BEND5, PDE1A, SRRM3, ADGRF2P, HSPB3, TPRXL, ELOVL2, KCNK6, EPB41L3, NCCRP1, LOC100499227, ATG9B, LRRC66, STMN3, LARGE2, IGF2, EPHA3, PEDS1-UBE2V1, JMJD7-PLA2G4B,
SLC25A2, FBLL1, LOC100422737, TDH, GPR137B, TNNC2, MAPT, DIRC1, MST1P2, SLC6A17, CIBAR2, NES, RAD9B, HCP5, GLYAT, ZC3HAV1L, SCN11A, MEP1B, BAGE, KIRREL2, FRMD7, PATL2, ARHGAP9, ZNF716, SPANXN1,
C11orf52, RAB37, FABP5, IVL, WNT10A, C6orf141, HLA-G, PADI2, MIR27A, SLAMF8, AR, RPL10L, SNCAIP, B3GALNT1, ACOT11, ENHO, TOX2, AMBP, PCDHAC1, RAB42, ADCYAP1, CHDH, OAS2, CETP, POU3F2,
SCUBE3, NAP1L6P, ACOX2, TM4SF19, PRRG4, IL1RN, CAMK1D, LRAT, ZNF391, STAC2, FOXA3, IL1A, GDPD1, GRIA3, LINC01121, CD40, ITGA6, MMP10, APOC3, MUC6, LYPD6B, TLR9, RSPH6A, SCN4B, AGBL2,
CT55, ITGB2, ERMN, EFCAB5, MBOAT4, RUNX1T1, IDO1, RPP25, LOC338817, CACNG6, KLF8, CYP39A1, NRG2, FRAS1, CCDC88C, SLIT1, ST8SIA1, PPARGC1B, KCNN1, EPHB2, CTXN1, TRPM6, ATP6V0E2, HLA-B, TSPAN8
